# AB-15-XR48_0.1uM

Organism: Homo sapiens
Source: Harmonizome dataset NIBR DRUG-seq U2OS MoA Box Gene Expression Profiles
Set type: drug perturbation
Association: gene-drug perturbation associations by differential expression of gene following drug perturbation
Measurement: gene expression by RNA-seq

Dose=0.1uM, N-(2-(2-iodo-5-methoxy-1H-indol-3-yl)ethyl)acetamide, MTNR1B agonist;MTNR1A agonist targeting MTNR1A, MTNR1B (Novartis, 115348)

Increased expression (6):
RPLP1, VIM, RPL7A, SNRPD2, COX6A1, RPS27

Link: https://pubchem.ncbi.nlm.nih.gov/compound/115348
